# CB-13-ZM26_0.01uM

Organism: Homo sapiens
Source: Harmonizome dataset NIBR DRUG-seq U2OS MoA Box Gene Expression Profiles
Set type: drug perturbation
Association: gene-drug perturbation associations by differential expression of gene following drug perturbation
Measurement: gene expression by RNA-seq

Dose=0.01uM, Arotinoid acid, Retinoid RAR Agonists targeting RARA (Novartis, 5289501)

Increased expression (1):
BDKRB1

Link: https://pubchem.ncbi.nlm.nih.gov/compound/5289501
